Gene set: GSE154936 3 V 2 REMDESIVIR HUMAN
Species: Homo sapiens
Database: Enrichr library RummaGEO DrugPerturbations 2025
Study: GSE154936
Set type: genes differentially expressed after treatment with a drug or compound
Resource: https://rummageo.com/

Up-regulated or higher (1109):
GPR157, EHD3, EFEMP1, GNAL, ELOVL2, CCDC169-SOHLH2, FOXG1, ACSS3, KCNK15, HGD, DDX4, ASPNAT, PIEZO2, LPGAT1, DIXDC1, TCEAL6, PLEKHO1, HOMER2, HFE, CD40, CXCL8, GRB14, TSPAN7, RHOBTB1, HPS3,
ZNF583, COL5A2, EPB41L2, AGR2, ADAMTS9, PGM3, SCARB2, MAGEA3, APP, IQGAP2, HBP1, SIK2, PDE7B, VIM, CAVIN2, CT45A5, HEY1, PRXL2A, ZNF518B, SPTBN1, TPSG1, DNASE2, HOXC9, DDX43, PTP4A1,
CD63, CCDC107, GAREM1, SRPK2, CXCL12, CT45A10, ATP6AP2, FBXO17, CFL2, ALDH2, PBX1, SLC20A2, NID1, IGFBP3, RELN, THRB, B3GAT2, GNG11, NEO1, FABP1, SPAG1, LTBP1, SOBP, DCDC2, ZC4H2,
GPRC5B, GPX3, LRP3, NR4A2, IFNAR2, IER3IP1, PDGFD, SEC62, MAGEA12, CACNA2D1, ZNF467, AGMAT, STARD10, CPE, USP11, PKLR, RPP25, GDF15, POTEF, CTSS, FXYD2, PAGE2B, MARK4, GOLGA7B, UGT2B11,
APOC3, SLFN12, MPG, SMARCA1, ZNF10, ITSN2, SLC10A4, LTN1, EPAS1, PINK1, FGL1, AP2A1, SLC16A2, ZNF98, FGFR1, ZNF429, SERPINA1, HABP2, SOD1, ARHGEF33, KLRC2, ZNF331, MMP14, SNAP25, TUSC3,
SPAG6, CXADR, MEIOB, SRSF12, LEMD2, CRH, KRT222, FNDC3B, MAGEA4, MAN1A1, HABP4, BST2, DKK3, PLPP3, ANO4, SSUH2, CHST9, RAB34, ZNF219, ZEB1, MYL9, NEB, OR2I1, APLF, PERP,
RBM11, HNF1A, TGFBI, PRSS16, LGR4, PLCXD1, MSRB2, ASCL1, RB1CC1, NUAK1, SLITRK5, CREB3L4, C1QL1, IL32, TM7SF2, AKR1C1, TTC3, B4GALNT2, BCAS1, STOM, PRSS23, LMBRD1, ANKRD1, CNNM1, INA,
TAFA5, FBXO43, FOXN3, RPS6KA3, TMEM169, CCDC88A, UBD, RBP4, AGPAT1, SLC29A4, KLF9, PCLO, FBXO44, SLC17A5, LDB2, APOM, SCN2A, GGH, SFTPA2, LMNB2, SYDE1, UPF3A, MDK, POTEM, SANBR,
STEAP1B, TM9SF2, PALLD, ADA, HOXC8, HSD17B11, C2orf72, SYAP1, MMD, ITM2B, SELENOM, RDH11, CCDC8, TMT1A, LONRF3, LRRC63, DZIP1L, PHF14, ANKRD18B, GALNT2, INSL6, GCNT2, COL7A1, ECI2, FNDC4,
PEG10, GPRIN3, ZNF134, FOXE1, RFLNB, HOXA1, KIAA1549, CNN3, PARM1, PAH, LYPD6, DUSP16, RIC8B, UNC13C, CCDC50, BNIP3, TLE4, MLLT11, VCP, NRCAM, LMBR1, ZNF569, LOC102724023, KCNN1, HDX,
MAGT1, HSPA2, ERP29, CDH19, FAM133A, PRKCSH, SOX21, MYO1A, LDOC1, SLC38A1, A1CF, SAGE1, VWA5A, TRIM55, XAGE1A, GABARAPL1, ZFHX2, ADGRL2, SLC46A1, GDPD4, ETNPPL, XCL1, DNAJC10, APBB1IP, CSGALNACT1,
PPP2R1B, MSRB3, ATP6V0E1, RFX6, FAM169A, ARID3A, TSPAN4, AMIGO2, PLCB1, ENPP1, TFPI2, FRAT1, VSIR, SLC36A4, BTG1, KLHL24, TPH2, LAPTM4A, NINL, SEMA4F, PER3, TBX2, IL13RA1, SLC23A1, KLRC1,
BACE1, SEMA3D, BEX5, SH3PXD2A, ANO6, MBOAT2, SYCP3, ZNF618, ELF3, APCDD1, CEP15, RARB, CD302, DLGAP1, ZIC5, SSR1, ZNF595, POF1B, LZTS3, LRG1, CEMIP2, DUSP10, RSPH10B2, KCNE2, CRTAP,
COG5, TM4SF1, CDO1, GADD45B, DNMT3A, RABAC1, HOXA3, ATOSA, SKAP2, CHRD, COXFA4L3, SWAP70, KLB, FAM107B, NENF, SORBS1, NEFH, CCDC74A, BICC1, OR8A1, NCEH1, NTS, LTB, BMP6, TPM2,
BHMT2, DENND1C, PLAGL1, PON2, LRRC37B, MAN2A2, POPDC3, BEX2, THPO, SLC51B, CDH2, SERPINA6, ANKRD12, ZNF71, LIN28B, ELOVL4, TYW2, DOK6, BKGD, PDE4A, ZNF883, RNF17, SELENOP, DACH2, MOGAT3,
SHB, SLC35D1, MAGED4, PAQR8, RAB13, HMGCS1, TMEFF2, ONECUT1, BNIP3L, MERTK, DENND10, TMSB4X, TMEM9, TMEM263, CROT, MANSC1, HOXA4, SLITRK4, CAMK2N1, GJB1, ARPC1B, PRCP, F8A3, CCPG1, TM4SF18,
AGXT, TUBB2B, BIRC2, IRS2, ITGB5, TCF21, SLC12A2, ANKRD30A, EYA4, ZNF140, MKRN3, ZNF257, COX7B2, HADHA, SLC2A2, TMEM178B, ITIH2, PDK4, PGPEP1, GBP2, AS3MT, ALDH1A1, PRKAR1A, SEPHS2, ATP10D,
DZIP1, SHANK1, MMP1, SARM1, ERO1B, ASB9, ZNF420, TGFBR3, EML5, QPRT, CCL14, OR8D1, COCH, C8orf88, ACOT9, SEZ6L2, CT45A8, CDK14, CHN1, SCARA5, LMAN1, WDR45, NAT8, BRWD3, NLGN4X,
TCEAL1, UPP1, KLHL5, EPDR1, MARCKS, TIAM1, CLU, TOGARAM1, CD99, RAB32, DOCK4, GPR176, NR0B2, SLC30A8, PCSK1N, ZNF43, CALU, HIVEP2, NFATC4, CFAP91, COL11A1, ANGPT1, INHBB, FRMD4A, FZD5,
MEOX2, LGSN, PCDH17, SYCP2, STX7, EXT1, ZNF608, SKIL, NCAM2, TXNDC5, MGAT4A, SYCP2L, IGFBP1, KDM5B, CLDN1, ARID4B, ADGB, FOXA2, CDKL5, GUCY2C, ID3, JAML, HHEX, DSE, DIO2,
DDX17, YPEL2, RRAGD, ICAM1, KLHL41, VASN, ABCA5, ID2, MYO1B, TBC1D8, PTMS, LRPAP1, MRNIP, IL18R1, MAP9, SCG3, MVK, CD36, CBX4, FAM20C, PARD3B, MYOM1, NBPF6, LRP10, PEBP1,
MOXD1, ABLIM2, ZIC2, BMP2, BDKRB2, CASP9, ASAH1, PNPLA8, FAABTP, PCK1, DHRSX, RPGR, CFLAR, GSTM3, SPMIP4, HAVCR1, NDRG4, TLN2, CALN1, HOXC10, PCYOX1, CCNYL1, NRP1, LARGE1, DNAJC22,
CACNA1H, FCGRT, PTPRM, JAK1, TNFRSF13B, PCDH10, APOC1, TM4SF4, LOC102724428, C8A, IDH1, DNAJB9, FSTL3, MAGEH1, GPRC5C, PLS3, SULT1C4, ITSN1, PON1, KYNU, SHC2, PLBD2, TMEM156, HLA-DPA1, IKBIP,
FRAT2, MAGEA10, FBF1, ITGA5, LOXL4, AHR, INSIG1, LYN, DLL4, PM20D1, TRIM6-TRIM34, ZNF681, KIF1A, SCD, GPR161, LIN7A, FOXH1, C1QTNF1, SOX2, PRELID1, PTGER2, PPARGC1A, UBE2A, ABCG2, DYNC1I2,
CSAG1, GCH1, NUCB2, EMC3, SPESP1, NR3C1, MKNK2, UGDH, CIRSR, FOXP1, FLRT2, CHGB, NR1H2, PNRC1, ITIH5, HSPA1L, AMDHD1, VTN, PIERCE2, ZFP82, FBXO2, ATOH8, AKAP17A, FAM50B, NAP1L2,
TPBG, CDIP1, CITED2, FGB, OR8B2, CXCL5, A1BG, ZBTB10, FAM174B, BCAT1, ITPRIPL1, ANXA9, SESTD1, UPK1B, FOXO1, STBD1, ZNF229, LRFN5, CEP112, USP9X, NCAN, GJA1, GPC6, PLA2G12B, SLC44A3,
RSU1, CCDC198, USP44, DLC1, RASSF4, SYT1, RHOQ, SCCPDH, ATG2B, PROX1, GATA4, PKIA, KAZALD1, SERPINA10, UGT2B7, MAGEA6, ANPEP, DNAJC3, CPM, COLEC11, CTU2, ZNF605, SEC63, PLGLB1, PRMT2,
GCC2, B4GALNT1, FUCA2, ELAPOR2, TTC32, GSTP1, SYNE1, ABCC5, HES7, GBA2, EDARADD, PDE8A, LDLRAD2, STXBP5, FAM114A1, CCDC34, ZDHHC14, NNT, CCL5, CLIP1, TESC, POTEE, FAM9C, MYO1E, FGA,
CNTN1, ANKRD44, MTX1, EVC, ARMC12, GPR37L1, HYCC1, CMTM8, SLC4A4, WASF3, FNBP1, ISG20, TNFRSF9, ITGA1, NAA11, SYNM, PDE4D, PTPRG, WSCD1, ULK1, EVC2, TCEAL9, TCEAL4, ZNF676, TMED6,
HSPA13, CDNF, NME4, MAT1A, ZFP28, TNFAIP3, TTF2, DUSP3, FAM13C, EPS8, FGG, FN1, CEP85L, ZNF260, WNK3, ABCA1, SSX2, ERGIC1, PBXIP1, DHTKD1, HCN3, HHAT, ELOVL5, NR5A2, TPTE,
SCAMP5, PDE3A, NECAB1, FRK, SMIM10, NRP2, LEPROT, NRIP3, OR8B3, OOEP, SHISA4, SLC38A11, TCIM, HLTF, CP, LNX1, CCDC152, CD109, TP53TG3F, PCM1, LOC102724560, PTTG1IP, TLCD4, ABCC2, PCDH9,
SLC40A1, ARSG, DCAF4L2, DPAGT1, MTTP, AKAP7, GKN1, MAP1LC3B, GLRB, RBM20, PLBD1, FCGR2A, C14orf132, VAX1, HEG1, SMAP1, QKI, RAB11FIP1, FURIN, FBLN1, DLL3, FGD4, HTR2A, MEIOC, ROBO2,
SPART, ANGPTL1, IFNAR1, PGAP4, BHLHE40, PRDX4, NEDD9, TAOK3, RBPMS, TCEA3, CFAP300, NPFFR2, DYNC2H1, INSR, IBTK, IGF2R, GSTM1, TMEM98, PDZRN4, APOB, ACKR4, HORMAD1, CPNE8, PHYH, RAB29,
GKAP1, PTPN20, DNAH8, EEIG2, DECR1, PNLIPRP1, FAH, GLCCI1, ZYG11A, NUPR1, MUSK, ROBO1, HLA-DRB3, HSPA1A, TNFAIP2, MAU2, PON3, ABCA3, TFPI, POU4F1, NR4A3, CCDC92, UGP2, IRF2BPL, SYNGR1,
SLC1A4, WDFY2, ZNF385D, FBXO8, MGST2, YPEL5, CXCL1, PHYHIPL, SPAG16, CPNE1, DUSP9, CCN2, KIF13B, RAB31, TCF24, C2CD4B, LIPC, ZFAND2A, LMCD1, LIPH, PAGE2, BMERB1, IL1R2, AGTR1, CTAG2,
ATP6V1C2, PYGO1, RASSF9, AP5Z1, CLCN4, RASD1, FZD2, SERF2, FGF7, MAP1B, POMT2, CACNG7, KLF7, LEF1, UGT2A3, AKR1C2, SOAT1, NDN, PDIA6, NOVA1, CBR1, AGFG2, ZNF570, CSMD1, LGR5,
TOX4, SARAF, GRID2, DSEL, C5, ID4, CCDC181, CCL20, F8A2, BIRC3, TLCD2, SLC7A10, TSPAN15, ID1, UCHL1, YIPF5, IFFO1, FKBP14, SDC2, CALD1, CALB1, CACNG8, ALCAM, MAP10, BEX3,
CTSF, CYP1A1, PRTG, RTL8C, CPQ, PAQR9, GSPT2, APH1B, SLC39A14, TM4SF5, BORCS7, ANXA4, EIF2S3, SHANK2, ADCY10, PLEKHA5, SAT2, PPP1R14A, HNMT, SNCA, RCAN1, TMEM220, NDUFB1, LHX2, A2M,
CREB3L3, MAGED2, ARHGEF40, VMA22, FAM110A, EGFL7, NUDT11, S100P, APBA2, IL10RB, YAF2, KIF5C, SMLR1, IFT70A, SOX4, NR2C2AP, NPC2, WWC3, ITGAV, APLP2, MICU3, MUC13, RHOU, TNFSF14, TMPRSS4,
BRD4, MAP2K6, SIX1, FIGN, NOC2L, GNB4, EBF1, SERINC1, APOA1, SOS1, ANKRD33B, SYTL5, TF, RBPMS2, KNG1, TP53INP2, UGT2B10, RAPGEF5, SPTSSB, C3, TBL1X, LAMB1, GNG4, BEND7, TET1,
PLTP, CCDC68, UTRN, SSX2B, SYT5, EPHX2, TNFSF10, ASS1, GAB2, CCNJL, ERLEC1, CLEC18C, SNRPN, FAM184A, PIR, TMEM79, LHX1, BCL6, PRAME, IGF2BP1, MSL3, SNX15, FRMD1, HACD1, PRKAA2,
EIF5A2, RERE, SCML1, HSP90B1, SETBP1, BAMBI, TBX18, NEXN, CPPED1, OPTN, DSPP, CKAP4, GCNT4, SEPTIN6, SPX, RUNX3, SLC2A3, VEGFB, SLC30A3, GBP1, AGMO, DMRTA1, EML1, RDX, APOA2,
AMBP, SHFL, AGPAT3, TLN1, MAGED4B, MCUB, MXD4, SLAIN1, TOX3, GATA3, NFKBIA, KIF3C, APOH, HDGFL3, FGF12, ORAI1, HGSNAT, CDK19, CXCL3, HPGD, LAMC1, ANKRD29, MYL12B, ZNF208, TUBA1A,
TDRP, FST, CHFR, ERBB3, MAP7D2, RNASE4, OSTM1, CD24, FMO5, HS1BP3, TRIM26, TTC39C, GYG2, GBA1, RTL8B, CADPS2, HOOK3, GK, IFITM3, TEX15, ZDBF2, SOD2, F7, TRIM71, APOE,
SEMA6A, TENT5A, ABHD4, EDN1, PDZK1, MPC2, PABPC5, CATSPERT, TMEM120A

Down-regulated or lower (1586):
NIBAN2, ARSL, RGS5, PIGY, PPP1R8, HNRNPC, PRPF6, CPOX, NLRP2B, EIF4E, CEP55, CCDC6, MYBBP1A, UGT1A7, ADNP, ANKRD22, UTP11, ITPRIP, PROSER2, SEMA3E, TEAD1, PPY, PHLDB2, OSBPL3, CCN3,
NOP9, CKAP5, GYPE, DKC1, BMAL1, FBXO45, RPS27L, ERN2, ARRDC4, AK4, CAV2, ENO2, JAG2, ACTG1, YIPF2, PARVA, ESRP1, CIMIP2C, SH3BP2, KIF18A, KLHL8, CD59, ZDHHC6, TNNI3, CCDC71L,
GTF2H2, SRSF5, CRABP2, KNOP1, TIPIN, ATAD3A, THG1L, SGPP2, GLI2, YWHAE, KLHL26, MFHAS1, NTSR1, HNRNPA0, TPM3, GPATCH4, SBSPON, CSPG4, CHURC1-FNTB, C1orf116, MND1, TRAP1, AGPAT5, PRELID3B, POLE3,
ADGRF1, SLCO4A1, MRPL16, UGT1A1, TARS1, MEIS2, DPYSL5, UBXN11, TCEAL8, DENND4C, RRM1, TXN2, TRIM14, ATMIN, HMGB3, RPL26, MRPL36, LPAR2, AK1, FARSB, HOOK2, ATP13A3, NAMPT, LMNB2, OGFR,
POM121C, RNLS, TRMT2A, USPL1, BMP4, SNX5, MACC1, TNS4, TRMT112, LRRK1, NOP14, GALNT14, EXOSC2, BTBD1, WDR70, SFXN1, SEC14L2, LAMA2, ABCF2, KDM1A, TMEM265, SLC16A6, RAD21, VPS37B, WAPL,
SLC17A9, CYP1B1, MYOF, RNF141, OR51M1, TES, METTL15, RBM22, ARHGAP23, PSMA7, LRRC58, OR51B5, OCIAD2, TRA2B, PROCR, CTPS1, PRRC2A, HOXB8, MRPL3, H1-2, PABPC1, SPTLC2, CIMIP2A, GMEB1, HBEGF,
PRRC2B, SLC43A3, NIPAL1, F2RL3, NF2, CYP3A5, BCAR3, TMCC3, BORA, C16orf89, ZNF593OS, FTH1, ARL16, TRIM59, PLK2, S100A6, TIMM8A, PCNA, PRSS3, RBM12, NOTCH2NLR, DDX20, COPS7B, MARVELD3, SYNE2,
TTC19, NDUFB5, RPL12, SURF6, IPO7, EFNB2, CLDN7, PCDH1, SEL1L3, DDX51, EPPK1, PCDHAC2, CSNK1G2, PLAUR, GNAI2, GAN, MCAM, RANBP1, IFFO2, PTGES3, LIPG, CCNB2, DDX46, TMEM40, DKK1,
SATB1, TTC4, TOMM34, CTSH, YBX3, FAM3C, DRG2, ATRIP, DDX10, EIF3L, RND3, MRPS31, DBR1, GTF2F2, NRGN, E2F8, DNPEP, SMN2, RNPS1, KLK10, PRR11, SLC27A6, SFPQ, PSPC1, FERMT1,
ZNF346, FZD6, TUBB4B, SLC25A32, SPATA13, MPP7, CD9, DENND2D, BRIX1, HNRNPAB, MUC5AC, MTUS2, C1orf74, NR2F1, TNK1, TAC4, MMP7, CDT1, SF3B2, SPOUT1, CHD1, EPCAM, DGCR8, GTF3A, CASKIN1,
TCF7L2, FRMD5, AUTS2, AGO2, FBXW2, ZNF286A, ADGRE2, HSBP1, GNG12, ZNRD2, C1QBP, SLC16A14, ABO, RBBP8, SYTL2, RPS28, PHLDA2, ACSM3, MRPS30, ABCC3, DHODH, NLE1, METTL16, PRPF38B, KSR2,
TUBB, RLF, RPL23, SRSF7, GPRC5A, KCTD1, TACSTD2, GPT2, TIMM44, POLR1D, BMP7, ZNF148, EBNA1BP2, GNL3, GJB2, RPL36, MCM10, GRIN2B, ITGB8, LAD1, POLR1F, KIAA0040, ACTN4, CLCF1, CD55,
HSP90AB1, ITGA2, PRDX1, TRPC3, CCNB1, MPZ, HLA-A, DDX56, RPS14, MAP7, DSTN, PUM3, SPRY4, FGF9, CDC42EP3, WLS, SRSF6, MYRFL, SPINT1, WDHD1, EIF2A, RPAIN, EXPH5, SYK, USP7,
CYRIB, SGSM3, USP4, RHOBTB3, GEMIN5, ZNF503, SLC7A11, AMPD3, RUVBL1, CDCA7, ACYP1, ATPAF1, MSRA, HNRNPU, HOXB5, ZBED2, DBF4, CDCP1, TOMM22, HSP90AA1, KIF15, ANGPT2, CD82, ANO1, THUMPD3,
HOXA9, ZNF827, INIP, XRCC6, MRPL13, LPAR3, RPS4X, VCAN, MED15, GEMIN7, ALDH1A3, FLNB, CDV3, KHSRP, SYNCRIP, TCOF1, LRRC8C, RPLP2, NAE1, DIP2C, SMARCA4, SH3RF2, TCF25, GMPS, COG2,
TMC8, PHLDA1, REXO4, PHLDA3, RPL7, RPL8, RBM3, TLR4, RGS10, MT2A, CHRAC1, HOXA11, FHL2, C19orf25, MECR, SH3RF1, SLC38A5, PDAP1, EIF2B1, MSL2, EMP1, CFAP97, MAPK13, LDHB, RRP8,
LSG1, UQCR10, VDR, SLCO1B3, NCAPH2, CMSS1, PSMF1, IGFL4, PSD4, ASCC3, SERPINB5, H2AC11, THUMPD1, PTPRE, PPIE, SPON1, POLK, GINS2, LRCH1, CENPP, YIF1B, CSDE1, MCMBP, QSER1, TRMT6,
WNT16, CHEK2, PPIF, MAL2, STK33, ATP5PB, SH3TC2, KCTD12, MBNL3, DNAJC5, NCBP1, HPCA, RNF40, EPHB2, BRD7, CDC42BPG, RBP7, DNMBP, SSRP1, RAI14, KIF20B, SLC1A1, RPSA2, TATDN1, RPS24,
MRPL21, SLC28A3, BEST1, GRPEL1, APRT, PGAP2, COL12A1, DNAJC19, DDX28, ISY1-RAB43, ATAD2, CBX3, HR, RIBC2, CAPZA1, CLNS1A, CSNK1A1, LRRN4, NOL12, DCBLD2, CDH15, USP12, ICE1, HS3ST1, PHF20L1,
CTDNEP1, SF3B3, MSL3B, NOB1, NSUN2, KARS1, ZNFX1, EIF3A, NPM1, NACA, EEF1AKMT1, ST14, PRPF38A, LRRC14, TMEM209, RIN1, F2R, IGSF9B, MTIF3, MARK1, ARFRP1, ANXA10, PTGES2, ONECUT3, OVOL1,
TC2N, TMEM92, DGKH, ELP5, PAX8, PROM2, PRMT1, CSTB, PYDC1, DPYSL3, GRHL2, PRR14L, ARFIP2, PUF60, TCF7L1, UQCRC2, FOSL1, ZNF57, CASP7, CUEDC1, IRF6, MRPL35, DGKZ, RPS2, AHNAK,
ZMAT2, CLMN, DPYSL2, TMC5, NUFIP1, SLCO3A1, TMA7, GATA6, FABP5, IGF2, SET, CENPF, ZNF33B, CSNK2A2, TTLL12, ENTR1, RASEF, SNRPB, APTX, TUBGCP5, RPL15, CAPN12, CSTF3, POMZP3, AKAP12,
FIS1, PSIP1, FEM1C, PRPF4, JPT2, MRGBP, POLR3G, EEFSEC, PCDH7, RRM2, POLR2E, CPVL, IFITM2, SMPDL3B, FERRY3, VRTN, BSPRY, MCTP2, PPA1, RPL34, FFAR4, TCF7, SYNC, RPL18A, RNASEL,
NAA50, ESS2, EEF1A2, EPHB4, NOTCH2NLB, H2BC4, UGT1A10, DMKN, TBC1D31, B4GALT2, DDX60L, PLCB4, TARDBP, ICE2, CIP2A, PTGR1, DNAJA4, TIPARP, FXYD3, TMEM45B, BLM, SLC41A1, SNU13, PET117, TIMM10B,
NOP56, MALL, PPP1R1B, GPD1, PLEKHG5, MACROD1, WDR77, PPARGC1B, DPP7, MECOM, OR51B6, CCNI, EFR3A, FKBP4, U2SURP, PIK3R1, FBRSL1, PDS5B, PITPNC1, ZNF385B, ZNF703, SLC44A2, MRPS34, PTK7, PDCD10,
PFKM, C9orf78, MLXIPL, HMGA1, CD44, BUB1B-PAK6, CENPB, HSPA4L, KCNK1, ST3GAL6, F2RL1, RARS1, NR2F2, CEP95, CHMP4B, ARL14EPL, MCC, HMGN2, C11orf58, SLITRK6, ZNF195, SRBD1, DCTN4, COL13A1, ERI2,
UPK3B, CMTR2, TMEM54, FOXD4L3, SYT13, ZNF207, BTBD6, SLC12A8, GFM1, NEK6, MYC, OSBPL5, PHF5A, AP1S3, RPL14, SLC16A3, ANXA6, GSTO2, ARHGAP11A, LYAR, PRR5L, SNRNP25, UFD1, RPL27A, TRIML2,
PCDHGA10, FOCAD, RPS6KA2, GNA11, NQO1, C8orf33, RORA, SRRM1, TMEM200A, PSORS1C1, BUB3, FGF19, BHLHE41, IL1RN, SLC25A38, LDAF1, FIGNL1, FRG1, DNAJA1, MST1R, RPL7A, URGCP-MRPS24, TBL1XR1, WNT7B, TKT,
MIX23, PFKFB2, SMC4, SPICE1, OSR1, MAD2L1, FMN1, LRRC75A, HSPH1, THEM4, HOXA10, DNAJC21, LCN2, RIOX2, SLC16A7, PYGL, MRPL11, EIF5AL1, BAG1, RUNX1, B4GALT5, RUMY2, CHAMP1, ST3GAL1, SACK1F,
PSMC3, RPL9, RAB20, ARRDC3, GNB1L, EPHA1, S100A4, MPP3, ZNF469, DNASE1, BDNF, ARFGAP2, RAB7B, SAPCD2, SLC1A3, MDM4, MAP3K4, CERS6, JCAD, NSA2, DDX42, G3BP1, THAP12, METRNL, ARPC2,
RSL1D1, CAMSAP1, DDX19A, HELLS, DAB2IP, YBX1, AATF, JPT1, UQCC3, RPL21, KRT19, SLC4A5, RINL, SOX9, SLC2A1, C5orf24, PTPMT1, SHH, SKAP1, RNF43, CD81, BUD13, HAUS2, UGT8, PRMT2IP,
AMOTL1, PDCD11, ZNF704, NFX1, PKM, ADIRF, MTHFD1L, PPDPF, USP32, MYEOV, PAICS, BCL2L11, LAMB3, BDH1, EPN3, FAM120A, MEX3A, B3GALT5, PLA2G4A, DIAPH1, UBE3A, NKX3-1, TPD52L1, SPRYD3, NUDC,
AUNIP, EXOSC9, ITPRIPL2, MLLT6, TMEM139, CEP85, SH3BP5, KIF1C, NOAZFP, CLSPN, TRPS1, PXDN, RPS3A, HNRNPA1, HMOX2, RPL28, MROH6, BBX, ZNF276, UBE2D3, JRK, NOL11, KIRREL1, EHMT1, CIZ1,
RFC3, SLC25A11, EPB41L1, HOXB7, PRKAR2B, GPC1, DYNLL2, MYO5B, KITLG, SDR42E1, ANKRD11, MKI67, CENPK, MAGEB2, ZNF860, MTARC1, HOXB3, ITPRID2, TNNI1, HNRNPD, BZW2, MYZAP, REXO1, NUP58, CAVIN3,
FJX1, CBFB, SEMA3C, SKA2, NRF1, EXOC7, DHX9, GALNT3, CASP4, RPL41, DDX54, SMIM15, BCLAF1, PSRC1, OR51I2, PADI1, LRATD2, GALNT6, TCN1, WWC1, S100A2, KIF11, SPATA33, PLCB2, RPS15A,
NDUFA10, EIF3M, VANGL1, GPAT3, LMNA, RBM14-RBM4, KLHL9, DUSP7, RPL32, PHRF1, SRSF10, SHPK, SLC6A8, SERF1A, ILF3, DHFR, PDPR, KIAA1217, TSC22D1, DPP4, PMEPA1, SFSWAP, IFT56, ITGA3, TRIM47,
MATCAP1, STXBP5L, SMARCC1, LDHA, ATG3, TSPAN1, MMACHC, COL17A1, PKNOX2, NAP1L4, EMC8, KCNQ1, PARP4, RXRA, H3-3B, POLR1G, TRIB2, PRPF19, SRSF4, MCM8, MTMR1, B3GNT3, GABPB1, NME1, COASY,
ZNF462, STMN3, SLC52A3, MAML2, INTS13, ZMIZ2, EIF3B, SPDL1, ADAM19, AP5S1, BACE2, RBM23, PAQR4, PRPF8, KBTBD11, AHDC1, BICDL2, PTPN1, SMN1, WDR36, SH3BP4, TLR6, TAF15, ACACA, CDCA8,
LPCAT1, FXR1, CENPU, TAF12, PPA2, CCNA2, EIF4G1, NUP98, SEMA3A, CLN6, EIF4B, MYT1, RRP9, ZNF544, OTUD6B, TRPM2, NMU, SACK1H, MRPL57, EHF, RPS19, UTP14A, KRTAP2-3, ARHGAP18, GPR87,
FOXQ1, GLB1L2, RPUSD4, KRT13, NHS, GPR37, MTBP, LIMA1, MED13, RASSF3, VPS4A, SYT7, PKP2, GDA, CDCA4, AIMP1, NCAPG, MSX2, HIVEP3, TMTC1, MRPS27, BAIAP2, TRIM32, MYCBP, HOXA13,
SP6, SF3A1, SLC35F2, EMG1, CELF1, CAV1, DOC2B, CAVIN1, POLR3K, SH3BP1, AFG2A, DTWD1, CCT6A, PFN2, SHMT2, NOL8, IFT88, PDZD8, LRRFIP1, MPHOSPH6, IVD, EGR1, AGAP1, REXO2, CPSF4,
RPL29, FGD3, SUPT16H, PITX1, BMS1, PALM2AKAP2, DHX34, PTGS1, CORO2A, SNRPD2, CA12, C6orf132, KLK6, ITGB4, ABLIM3, PRXL2B, ZNF142, SNX19, MRPS18C, CCN5, ZNF888, CALB2, LRIG3, AFAP1, ARHGAP26,
SRXN1, SMC5, ETV5, EFNB1, SPINK1, RTKN2, MPRIP, COA7, ANK3, SPOP, RPL11, AP3S1, ATG9B, CTCF, OSBPL10, KCNE1, KDF1, MOSMO, H3-5, PTK6, PRKDC, ABCE1, CDCA7L, PA2G4, VDAC2,
ATP2C2, MTHFSD, POMP, NTMT1, RCC1, LUZP1, LSM12, NOC3L, RAC2, ATG12, PDLIM5, H4C15, TBC1D24, CHORDC1, AIF1L, HOXA7, EIF2S1, EPHB6, HOXB4, PAPSS1, RNF139, MICALL2, EIF4G2, EPS8L1, UBAC1,
MSX1, SH2D3A, ABHD10, ZNF320, BTN3A3, PFKP, GINS1, UXT, OGA, HIPK2, CASP2, PSMD12, PLCL2, IRX2, ARHGAP4, DYNLT4, TSPAN18, RRAS2, RCC2, MTSS2, ANP32B, TRIM72, FAM171A1, BLTP2, ARL4C,
CTR9, LRBA, SMIM22, SH3YL1, ERMP1, ACTL6A, RPL31, CMBL, CCSER1, HMGB1, SACS, CLDN4, PINX1, TCHP, TERF2IP, NMD3, CD58, EHD2, SULF2, RAP2B, KAZN, MRRF, ITGA6, TRAPPC2L, PYGB,
BOP1, RPS8, SF3A3, SERBP1, RTL10, MTHFD2, TRIB1, ZBTB11, PABPC4, PALD1, NBPF26, MRPL47, CTBP2, PPP3CB, NMRAL1, TAF1A, PPL, GIPC2, XPO6, CAPRIN1, KRT32, LPCAT2, ZNF639, ARMC1, PPP3CA,
RPL13A, SRSF2, MTAP, NCBP3, TADA2A, SEPTIN11, MED16, GFOD1, EIF3H, MBNL1, CBFA2T3, VPS35L, NAV3, SLTM, ABHD11, RAET1L, DMAC1, SUZ12, FGFR2, FBXL16, RPL17-C18orf32, CDC6, RPL36A, SLC27A2, ZDHHC21,
RPS3, ATP2B4, ANXA2, HTATSF1, ANKRD18A, FLNC, TSPAN14, MYO10, HAUS5, RPUSD1, MICAL2, RGS3, GRPR, MDN1, WDR89, COTL1, CTSZ, MAP2K7, CNBP, NAV1, B3GALT2, TMPRSS4, ULBP2, DNAJC9, CSTF2,
ETS1, DCP2, RANBP2, GNAI1, GPCPD1, RPS23, CHD4, MRPL9, MYO19, AP2B1, CSTF2T, EIF3C, SPEF2, HNRNPA3, TENM3, VSNL1, SLC35E4, DSCC1, MCTP1, SERPINE2, KLK8, HEATR1, RASSF10, RMND5B, DPF2,
SHROOM3, RRP15, STING1, EEF2, SKA3, TLCD3A, SLC35F3, URM1, RPS6, NAT10, RPL10A, LMNB1, PTMA, EPN2, ARHGAP10, UBP1, TP53, MCM4, KLF12, DGLUCY, TAF4B, GJA3, MICU2, FANCD2OS, RAET1E,
POLR1A, NFXL1, RAD23B, CEP152, MRTO4, ZNF502, CIRBP, PLCXD2, IDH3A, STAT6, RASA3, EMP2, MRFAP1L1, XRCC4, DUS1L, FBL, NCS1, SAAL1, KLHL11, ARPC4-TTLL3, CCT5, ANXA3, GASK1B, PWWP3B, NAALADL2,
SLC16A9, RHOT1, RARG, GRWD1, CTSE, GOLM1, PRDM1, SMG7, BAZ1B, SCN3B, CLSTN1, LMTK1, CALML4, FBP1, WDR3, RNF183, SINHCAF, SYTL3, DTX4, MT1E, WTAP, GRPEL2, SRSF3, LETM2, HOXB9,
EARS2, CRYBG3, C19orf33, ALPK3, TMEM158, PPP2CA, AK2, EREG, ARHGAP29, AHRR, STAMBPL1, METAP1, C1orf21, HPCAL1, CHMP1A, P2RY2, GADD45A, NSUN5, PSD3, SORD, MYH15, EXOC3, ELFN2, CRYBG1, GDF6,
CRIP2, BTF3L4, PLPP6, TBL3, RANBP6, PLA2G7, NRARP, PITPNM3, AKIP1, USP1, DHRS9, ADAT2, FKTN, HNRNPDL, SNCG, ZNF337, SH3KBP1, HOXB6, SPRED1, TPT1, TRMT13, RPL35A, ZBTB7C, QTRT2, FAT1,
ACSL5, MAOB, RABL6, PTRH1, LIMK2, NT5E, KCNK5, YARS1, GJB3, DGKD, HJURP, OR51B4, POM121, ZWINT, TCEA1, RNASEH1, GRAMD1B, FOXL1, SACK1B, EZR, TAF7, MPHOSPH9, SPAG17, STK39, GALNT5,
AIRIM, MFN1, TRIM38, RPL38, KRT80, HSPD1, RPL4, EEF1B2, LARS1, KCNQ2, SCNN1A, HSPA8, ADORA2B, TACO1, NOLC1, TPX2, CCP110, ERVMER34-1, UBA52, E2F7, SLC7A1, ENDOD1, JPH1, CDX2, VSIG2,
NFATC2IP, PGCKA1, MRPL1, FAXDC2, ZNF146, TSPAN5, TRMT10C, GCNT1, TGFA, EXOSC8, EFHD2, PRR15, TCFL5, AFAP1L2, STIP1, NUP85, EDRF1, WDR5, ST8SIA6, LY6E, GEMIN4, IGFBP6, APOBEC3C, SUMO2, RHOJ,
UMPS, FA2H, NFIX, INPP4B, FXYD5, ARPC5L, CCND1, ACCS, ADGRG1, ALKBH3, HAUS6, LIN7C, CCDC14, EIF3CL, NDUFB9, HMGB2, COG8, SLC16A1, TSLIG3B, PLSCR1, RAB25, RAVER2, UNC5B, MCM5, MRPL17,
BCCIP, LTBR, SORL1, GPC4, F8A1, CD300LG, HAS3, MRPL37, SCRIB, SLC25A37, SLF1, PAQR5, SH3GLB2, ARHGAP8, ARL14EP, TMEM18, H1-4, UHRF1, UTP23, PTK2, ATXN7L3B, KRI1, MEF2C, ADAP1, PVR,
LAMC2, PRKAA1, HGH1, SMIM44, GID8, CFAP107, ENC1, PLEC, TOP1, CAMK2G, TRIP6, SSU72, AXIN2, SLCO1B1, TUFM, AGL, DUSP2, GRSF1, PYURF, NFE2L3, ACSF3, NUP93, H2AC19, RPL6, ZNF440,
HNRNPM, SRRM2, PHYKPL, MYH14, EXOSC6, RPL37, EIF3F, FUT4, IL20RA, CNN2, PITX2, KPNA6, FAM91A1, CAPN2, ZNF22, GFER, TOX2, ZNG1A, TSTD1, CAPRIN2, RRP7A, ZNF770, UBE2S, SAV1, MAP3K5,
PLEK2, NUCKS1, APEH, ESF1, CNRIP1, MOB3B, ZFAND1, DUOXA1, SNAPC3, TFF3, FUBP1, THOC5, HNRNPF, MMP21, SSBP1, MNS1, MRPS18A, SLC6A20, OR51Q1, EVA1C, VTI1A, EGLN3, HNRNPR, KCNH8, CSE1L,
KRTCAP3, TEDC1, MGLL, CARMIL1, NAPRT, CD274, RSL24D1, TK1, PKN1, LRFN4, PPP1R14C
